# Gsf1635 Ovcar3-Dab2Ip Expressing Vs GSE144948 1

Organism: Homo sapiens
Source: Enrichr library RNAseq Automatic GEO Signatures Human
Set type: genes differentially expressed between conditions of a GEO RNA-seq study

Up-regulated or higher (250):
AAMDC ACER3 ACTG1 ADAMTS15 ADGRF1 ADGRG6 AHCY ALDH1A1 ALG8 AMIGO2 AMY1C ANGPTL2 ANOS1 ANPEP ANXA1 AR ARHGAP24 ARHGDIB ARL4C ASAH1 ATP2C2 B3GALT1 BTC BTNL9 C17orf58
CA2 CADM1 CADPS2 CAPN1 CAPN5 CCDC146 CD200 CD24 CDK6 CEACAM1 CERS4 CHID1 CHRM3 CLDN6 CLMP CLU CNTN1 COL21A1 COL4A5 COLEC10 CREG1 CRISPLD2 CTSF CTSV DCAF12L1
DENND2A DHRS9 DISC1 DTNA EBF3 EFEMP1 EGR3 EHF ENC1 EPHA3 EPHX1 EPHX2 ERGIC3 ERP27 ESRRG EVA1A FABP5 FABP5P7 FAM107A FAM89B FBN2 FGF12 FGFR1 FOXD1 FRAS1
GABRA2 GAS1 GJA1 GLDC GPC6 GPNMB GPR160 GPR37 GPX3 H3P6 HCK HDAC9 HGSNAT HUNK IL1R1 IQGAP2 IRF8 ITGA1 IVNS1ABP KANK4 KCNJ15 KCNK2 KCNQ3 KIAA1549L KLHL13
KLHL35 KLK5 KRT18 KRT4 KRT8 LAMB1 LGALS3 LGALS3BP LGR5 LIX1 LOC102723475 LONRF2 LRATD1 LRP2 LRRN1 LRRN2 LTBP1 LTBP3 MAL MAN1A1 MANEAL MAP1LC3C MBP MCRIP1 MDFIC
MEOX1 MGAT5 MLLT11 MSC MTRNR2L4 MTURN MUC15 MUC20 MXRA7 NAALADL2 NABP1 NAV2 NBL1 NCAM1 NCKAP5 NCSTN NDUFC2 NIPSNAP1 NOG NPR3 NTF3 NTPCR OXTR PADI2 PAK1
PARM1 PCDH7 PGAP1 PKIA PLEKHB1 PLLP PPP1R1A PRAME PRDX5 PRKCH PRKG1 PRKX PRR15L PRSS12 PRSS2 PTPRM PWWP3B PXDN QSOX1 RAB11FIP4 RAI2 RGMB RIPK4 RNF144A ROBO2
RPS3 S100A6 S100A7A S100A9 SATB1 SBK1 SCD5 SCEL SDC1 SEMA3A SEMA3C SEMA4B SEMA5B SESN3 SIGMAR1 SIPA1L2 SLC16A14 SLC20A2 SLC26A2 SLC2A9 SLC34A2 SLC35F3 SLC3A2 SLC44A5 SLC4A10
SLC4A11 SLC5A10 SLC6A11 SMARCA2 SNTB1 SORCS2 SOX11 SPOCK1 SPTLC3 ST6GALNAC5 STAT6 SULF2 SUSD4 SYCP2 TACSTD2 TCF4 THAP12 THEMIS2 TM7SF2 TMCC3 TMEM178B TMSB15B TNC TOX TOX3
TPBG TPK1 TPM1 TRAF4 TRIB2 TRIM16 TSHZ2 TSKU TUBA1A TUFT1 TUSC3 UGDH UNC5C UPK1B UPP1 VCAN VIM VIT VTCN1 XBP1 ZFP3 ZMAT1 ZNF518B ZNF711 ZNF736

Down-regulated or lower (250):
COL12A1, RASSF8, SCD, ARHGAP35, HMGB2, ARK2N, HOXC10, SPARC, PDZD2, HMGB1, FOSL2, ARL8A, ZIC2, TMEM92, ARID5B, TFDP2, CEP55, KPNA1, PCGF5, CALM3, ARHGAP11B, HSPA12A, ALDOC, CPS1, RUMY2,
ARL13B, PLOD2, PLXND1, LOXL4, GMPS, PPP4R1, AFAP1L2, ITPR3, HACD2, NHS, PNMA2, EGFR, KLF7, USP48, BASP1, UBE2L6, YES1, ACAD9, EIF2A, CDC42EP4, ZBTB38, ALPL, GLRX3, ATAD2, GIPC3,
SFN, PLCB4, ZDHHC23, LRP8, GATA2, TMOD1, BHLHE41, RASL12, FRMPD1, SLC12A2, GNAI1, TCEA1, IFITM1, DNAJC21, AKAP19, TUBA8, FGFR2, TRHDE, KLK7, TTBK2, APOBEC3B, ATP1A3, TIMM17A, PTPN2, DHFR,
E2F8, MN1, ZIC5, PTMA, U2SURP, PI3, KIZ, LRRC61, AC011043.1, ST3GAL6, CELF6, INHBB, IFT122, TOP2A, STAC2, HOXC13, ZCCHC14, PRKD2, RAB31, EIF2S2P4, MKI67, SPAG5, CCNE1, CDA, LRRK1,
PLS1, MECOM, LMNB1, PTGER2, GAGE1, EIF4G2, KNSTRN, HR, CAV2, SMAD7, TXNRD1, RECQL, GRAMD2A, PPA1, RNF114, TGFB2, USP18, GNG12, MACF1, FAM241A, CHMP1B, FUT8, RP11-290H9.2, SMAD6, ID2,
LGR6, USP1, SRCAP, TOPBP1, IMPA2, DTX3L, STRN4, TFPI2, RSRC1, RALBP1, PODXL, PTGS1, AMOTL2, METTL4, ALCAM, MMP2, ETS1, PLK4, LARGE1, UBE2T, ANKRD33B, NUP155, UGCG, CLIC5, SDC3,
PELI2, GNG11, TNS4, AIF1L, RNPEP, H2BC9, WT1, ID4, CAV1, RUVBL1, TMEM51, CAPG, PIK3CB, BUB1B, ACSL1, SYNJ2, CTSB, KCND2, ATR, EMP1, RTKN2, SFXN2, SKIDA1, PDCD4, MYO10,
SRGAP2C, CEP128, C1S, PRTG, SMCHD1, FSCN1, LINC03040, ABLIM1, TGM2, PEX26, RABL3, CCDC14, RBM20, XAGE2, DEK, PPP2R3A, RNF115, ACSL3, RPL32P3, FKRP, UNC5B, HPS3, BICC1, ARHGAP11A, TYMS,
NCAPH, SMC4, GAGE13, ASS1, MSN, SLC16A3, HOXA9, OSMR, ZBED10P, NUSAP1, CKS1BP3, ID1, SULF1, CEP63, CPOX, EXOSC3, THSD4, IQGAP1, TNS3, AP2S1, CIP2A, FHL1, OLFML2A, DAB2IP, U2AF1,
POLDIP2, KIF20B, HOXA10, POLQ, PTPRU, SHCBP1, HIP1, DOC2B, SLC6A6, RYK, PTBP3, CDHR1, NDC80, TLCD4, PHLDB2, ALPG, CCT5, HELLS, WWTR1, DNAJC13, MBD4, FLG, HOXC9, HERC5, RACGAP1

Study: GSE144948
